Ouabain (Octahydrate)_C32
Homo sapiens, Harmonizome dataset Tahoe Therapeutics Tahoe 100M Perturbation Atlas

Ouabain (Octahydrate) perturbation in C32 cell line (Tahoe Therapeutics)

Set type: drug perturbation
Association: gene-drug perturbation associations by differential expression of gene following drug perturbation
Measurement: gene expression by RNA-seq

Increased expression (100):
FMN1, CDC73, DCBLD2, MKLN1, EPS8, ABL2, KMT2E, CNOT4, PTPN12, PABPC1, VMP1, GAPDH, NEDD4L, ESYT2, RNF145, HELZ, MCTP1, RBM33, NFAT5, PUM2, TXNIP, ZFAND3, ARIH1, SMURF1, SRPK2,
NUP58, HSP90AB1, RCOR1, KHDRBS3, AKT3, MED13L, COPA, RAB7A, GLS2, SPAG9, IL1RAPL1, IFRD1, CHD1, AHR, IGF2BP2, ZC3H11A, CCNL1, EGR1, BRAF, MCL1, ICAM1, APP, RICTOR, NBAS, CTNNA1,
ERBIN, ACSL3, TSC22D2, RTN4, SEM1, SPARC, FNDC3A, TOP1, SON, CUL3, RHEB, SFPQ, APLP2, HIVEP2, NOS1AP, RPS6KA3, CAMSAP2, DCT, DNAJB6, TMEM117, PPP6R3, HDAC9, WASL, SCAF8, FOS,
MRTFA, PI15, PICALM, ADNP, PAN3, RBM39, CYTH3, P4HA1, ARL6IP1, PPME1, ATP1A4, ENTHD1, GBE1, FBXW7, ZFYVE16, MBNL1, QKI, FYN, MTPN, ATF6, ETNK1, PHLDA1, SMURF2, ASH1L, ATP13A3

Decreased expression (100):
- VGF (VGF nerve growth factor inducible)
- IGFBP5 (insulin like growth factor binding protein 5)
- TIMP3 (TIMP metallopeptidase inhibitor 3)
- HSP90B1 (heat shock protein 90 beta family member 1)
- IFI16 (interferon gamma inducible protein 16)
- SERPINE2 (serpin family E member 2)
- PITPNC1 (phosphatidylinositol transfer protein cytoplasmic 1)
- HSPA5 (heat shock protein family A (Hsp70) member 5)
- HIVEP3 (HIVEP zinc finger 3)
- SCD (stearoyl-CoA desaturase)
- AKAP12 (A-kinase anchoring protein 12)
- TNFRSF19 (TNF receptor superfamily member 19)
- ASPH (aspartate beta-hydroxylase)
- PDE10A (phosphodiesterase 10A)
- ITPR1 (inositol 1,4,5-trisphosphate receptor type 1)
- TANC2 (tetratricopeptide repeat, ankyrin repeat and coiled-coil containing 2)
- MDGA2 (MAM domain containing glycosylphosphatidylinositol anchor 2)
- CTTNBP2 (cortactin binding protein 2)
- BACE2 (beta-secretase 2)
- OXR1 (oxidation resistance 1)
- VIM (vimentin)
- ZBTB20 (zinc finger and BTB domain containing 20)
- NPAS2 (neuronal PAS domain protein 2)
- KIRREL1 (kirre like nephrin family adhesion molecule 1)
- GPC6 (glypican 6)
- PTTG1IP (PTTG1 interacting protein)
- HILPDA (hypoxia inducible lipid droplet associated)
- NAV3 (neuron navigator 3)
- LRMDA (leucine rich melanocyte differentiation associated)
- IGF1R (insulin like growth factor 1 receptor)
- SCFD2 (sec1 family domain containing 2)
- NLGN1 (neuroligin 1)
- RRBP1 (ribosome binding protein 1)
- TMEM158 (transmembrane protein 158)
- PRELID2 (PRELI domain containing 2)
- ZMYND8 (zinc finger MYND-type containing 8)
- NDRG1 (N-myc downstream regulated 1)
- SNTB1 (syntrophin beta 1)
- IER3 (immediate early response 3)
- TBC1D22A (TBC1 domain family member 22A)
- ACTG1 (actin gamma 1)
- MAML3 (mastermind like transcriptional coactivator 3)
- FRMD4A (FERM domain containing 4A)
- S100A6 (S100 calcium binding protein A6)
- PJA2 (praja ring finger ubiquitin ligase 2)
- PARVB (parvin beta)
- CAVIN1 (caveolae associated protein 1)
- KCNQ5 (potassium voltage-gated channel subfamily Q member 5)
- IRF2BP2 (interferon regulatory factor 2 binding protein 2)
- CD109 (CD109 molecule)
- CLMN (calmin)
- EHBP1 (EH domain binding protein 1)
- AHNAK (AHNAK nucleoprotein)
- IL1RAP (interleukin 1 receptor accessory protein)
- TNNC1 (troponin C1, slow skeletal and cardiac type)
- NPC1 (NPC intracellular cholesterol transporter 1)
- LMNA (lamin A/C)
- NAV1 (neuron navigator 1)
- GSN (gelsolin)
- SOX5 (SRY-box transcription factor 5)
- TAC4 (tachykinin precursor 4)
- SDC2 (syndecan 2)
- NRCAM (neuronal cell adhesion molecule)
- PGK1 (phosphoglycerate kinase 1)
- RASA3 (RAS p21 protein activator 3)
- MTDH (metadherin)
- ADAM19 (ADAM metallopeptidase domain 19)
- A2M (alpha-2-macroglobulin)
- TMEM123 (transmembrane protein 123)
- TPM4 (tropomyosin 4)
- NPR2 (natriuretic peptide receptor 2)
- BHLHE40 (basic helix-loop-helix family member e40)
- SEPTIN9 (septin 9)
- PLIN2 (perilipin 2)
- PDIA4 (protein disulfide isomerase family A member 4)
- TRIM2 (tripartite motif containing 2)
- TPT1 (tumor protein, translationally-controlled 1)
- SLC25A36 (solute carrier family 25 member 36)
- DYNC2I1 (dynein 2 intermediate chain 1)
- STXBP1 (syntaxin binding protein 1)
- RPLP1 (ribosomal protein lateral stalk subunit P1)
- ENO1 (enolase 1)
- MYO1E (myosin IE)
- EXOC4 (exocyst complex component 4)
- TAS2R14 (taste 2 receptor member 14)
- S100A10 (S100 calcium binding protein A10)
- VDAC1 (voltage dependent anion channel 1)
- SSH1 (slingshot protein phosphatase 1)
- PTGS2 (prostaglandin-endoperoxide synthase 2)
- PLOD2 (procollagen-lysine,2-oxoglutarate 5-dioxygenase 2)
- ANKRD36 (ankyrin repeat domain 36)
- ST3GAL1 (ST3 beta-galactoside alpha-2,3-sialyltransferase 1)
- PPFIA4 (PPFI scaffold protein A4)
- ST6GAL1 (ST6 beta-galactoside alpha-2,6-sialyltransferase 1)
- NRP2 (neuropilin 2)
- SEMA5A (semaphorin 5A)
- LDHA (lactate dehydrogenase A)
- GNAS (GNAS complex locus)
- SLC5A3 (solute carrier family 5 member 3)
- TET1 (tet methylcytosine dioxygenase 1)
